# CPC006 SNGM 6H-bi 2536-10.0

Organism: Homo sapiens
Source: Enrichr library LINCS L1000 Chem Pert
Set type: genes differentially expressed after treatment with a drug or compound
Resource: https://clue.io/

Up-regulated or higher (112):
- AAK1 (AP2 associated kinase 1)
- AAMDC (adipogenesis associated Mth938 domain containing)
- ABCA1 (ATP binding cassette subfamily A member 1)
- ABI2 (abl interactor 2)
- ADRA1A (adrenoceptor alpha 1A)
- AHCYL2 (adenosylhomocysteinase like 2)
- AKAP13 (A-kinase anchoring protein 13)
- ALAD (aminolevulinate dehydratase)
- ALOX5AP (arachidonate 5-lipoxygenase activating protein)
- ANAPC5 (anaphase promoting complex subunit 5)
- ANKRA2 (ankyrin repeat family A member 2)
- ANKRD12 (ankyrin repeat domain 12)
- AOC1 (amine oxidase copper containing 1)
- ARHGAP33 (Rho GTPase activating protein 33)
- ARHGAP35 (Rho GTPase activating protein 35)
- ARSD (arylsulfatase D)
- ASGR1 (asialoglycoprotein receptor 1)
- ATF4 (activating transcription factor 4)
- BAP1 (BRCA1 associated deubiquitinase 1)
- BBS4 (Bardet-Biedl syndrome 4)
- BCKDHB (branched chain keto acid dehydrogenase E1 subunit beta)
- BIRC5 (baculoviral IAP repeat containing 5)
- CACNA1B (calcium voltage-gated channel subunit alpha1 B)
- CADM4 (cell adhesion molecule 4)
- CALD1 (caldesmon 1)
- CALU (calumenin)
- CAMK2B (calcium/calmodulin dependent protein kinase II beta)
- CAPZA2 (capping actin protein of muscle Z-line subunit alpha 2)
- CCDC91 (coiled-coil domain containing 91)
- CCHCR1 (coiled-coil alpha-helical rod protein 1)
- CCND2 (cyclin D2)
- CD44 (CD44 molecule (IN blood group))
- CD81 (CD81 molecule)
- CDC40 (cell division cycle 40)
- CHD5 (chromodomain helicase DNA binding protein 5)
- CHRDL1 (chordin like 1)
- CLCN7 (Cl-/H+ antiporter 7)
- CLEC4A (C-type lectin domain family 4 member A)
- CLN3 (CLN3 lysosomal/endosomal transmembrane protein, battenin)
- COPS7B (COP9 signalosome subunit 7B)
- DDX27 (DEAD-box helicase 27)
- DICER1 (dicer 1, ribonuclease III)
- DKC1 (dyskerin pseudouridine synthase 1)
- DNAI2 (dynein axonemal intermediate chain 2)
- DNMT1 (DNA methyltransferase 1)
- DYNLL1 (dynein light chain LC8-type 1)
- DYRK1B (dual specificity tyrosine phosphorylation regulated kinase 1B)
- E2F1 (E2F transcription factor 1)
- EI24 (EI24 autophagy associated transmembrane protein)
- EN1 (engrailed homeobox 1)
- EP300 (EP300 lysine acetyltransferase)
- ERBB3 (erb-b2 receptor tyrosine kinase 3)
- ESR1 (estrogen receptor 1)
- EXT1 (exostosin glycosyltransferase 1)
- FAM174C (family with sequence similarity 174 member C)
- FBXL12 (F-box and leucine rich repeat protein 12)
- FBXO24 (F-box protein 24)
- FERMT2 (FERM domain containing kindlin 2)
- HBS1L (HBS1 like translational GTPase)
- HDC (histidine decarboxylase)
- HLA-DRB6 (major histocompatibility complex, class II, DR beta 6 (pseudogene))
- HLTF (helicase like transcription factor)
- HTR5A (5-hydroxytryptamine receptor 5A)
- HUS1 (HUS1 checkpoint clamp component)
- IL22RA1 (interleukin 22 receptor subunit alpha 1)
- JMJD7 (jumonji domain containing 7)
- KCNK5 (potassium two pore domain channel subfamily K member 5)
- LILRB3 (leukocyte immunoglobulin like receptor B3)
- LSM14A (LSM14A mRNA processing body assembly factor)
- MAP2K2 (mitogen-activated protein kinase kinase 2)
- MARS1 (methionyl-tRNA synthetase 1)
- MEIS3P1 (Meis homeobox 3 pseudogene 1)
- NBR1 (NBR1 autophagy cargo receptor)
- NCR3 (natural cytotoxicity triggering receptor 3)
- NOX4 (NADPH oxidase 4)
- NPTN (neuroplastin)
- NQO1 (NAD(P)H quinone dehydrogenase 1)
- NR0B1 (nuclear receptor subfamily 0 group B member 1)
- NR0B2 (nuclear receptor subfamily 0 group B member 2)
- NR4A2 (nuclear receptor subfamily 4 group A member 2)
- NRTN (neurturin)
- NTRK2 (neurotrophic receptor tyrosine kinase 2)
- ODR4 (odr-4 GPCR localization factor homolog)
- OXSR1 (oxidative stress responsive kinase 1)
- P4HA2 (prolyl 4-hydroxylase subunit alpha 2)
- PDGFRA (platelet derived growth factor receptor alpha)
- PDK3 (pyruvate dehydrogenase kinase 3)
- PHGDH (phosphoglycerate dehydrogenase)
- PKP3 (plakophilin 3)
- PMS2P5 (PMS1 homolog 2, mismatch repair system component pseudogene 5)
- PRX (periaxin)
- PTMA (prothymosin alpha)
- PTN (pleiotrophin)
- PTPN1 (protein tyrosine phosphatase non-receptor type 1)
- RAB3GAP2 (RAB3 GTPase activating non-catalytic protein subunit 2)
- RASA1 (RAS p21 protein activator 1)
- RASGRF1 (Ras protein specific guanine nucleotide releasing factor 1)
- RFPL2 (ret finger protein like 2)
- SEC63 (SEC63 protein translocation regulator)
- SLC17A7 (solute carrier family 17 member 7)
- SRSF11 (serine and arginine rich splicing factor 11)
- SYNRG (synergin gamma)
- TAF4 (TATA-box binding protein associated factor 4)
- TCF12 (transcription factor 12)
- TCP10L3 (t-complex 10 like 3 (pseudogene))
- TCP11L1 (t-complex 11 like 1)
- TLL2 (tolloid like 2)
- TM4SF1 (transmembrane 4 L six family member 1)
- TP53BP1 (tumor protein p53 binding protein 1)
- UBE2C (ubiquitin conjugating enzyme E2 C)
- XK (X-linked Kx blood group antigen, Kell and VPS13A binding protein)
- ZNF287 (zinc finger protein 287)

Down-regulated or lower (102):
- ARF1 (ARF GTPase 1)
- GABRR2 (gamma-aminobutyric acid type A receptor subunit rho2)
- ADCY2 (adenylate cyclase 2)
- EPS8L3 (EPS8 signaling adaptor L3)
- CCND1 (cyclin D1)
- ZMIZ1 (zinc finger MIZ-type containing 1)
- DPT (dermatopontin)
- CCDC81 (coiled-coil domain containing 81)
- TP53 (tumor protein p53)
- ZNF787 (zinc finger protein 787)
- IFT122 (intraflagellar transport 122)
- PRY (PTPN13 like Y-linked)
- EHD1 (EH domain containing 1)
- AKT3 (AKT serine/threonine kinase 3)
- CHD8 (chromodomain helicase DNA binding protein 8)
- BEND5 (BEN domain containing 5)
- COPB2 (coat protein complex I subunit beta 2)
- RUVBL1 (RuvB like AAA ATPase 1)
- ZNHIT6 (zinc finger HIT-type containing 6)
- MBOAT7 (membrane bound acylglycerophosphatidylinositol O-acyltransferase MBOAT7)
- ZYX (zyxin)
- BEGAIN (brain enriched guanylate kinase associated)
- FGA (fibrinogen alpha chain)
- C2 (complement C2)
- B4GALT1 (beta-1,4-galactosyltransferase 1)
- LINC00574 (long independently transcribed non-coding RNA 574)
- NRG1 (neuregulin 1)
- KRT31 (keratin 31)
- HTR3A (5-hydroxytryptamine receptor 3A)
- ADM (adrenomedullin)
- HTR2C (5-hydroxytryptamine receptor 2C)
- VPS72 (vacuolar protein sorting 72 homolog)
- ATP2A3 (ATPase sarcoplasmic/endoplasmic reticulum Ca2+ transporting 3)
- FLRT2 (fibronectin leucine rich transmembrane protein 2)
- CD209 (CD209 molecule)
- FAM50A (family with sequence similarity 50 member A)
- ARHGEF6 (Rac/Cdc42 guanine nucleotide exchange factor 6)
- ASS1 (argininosuccinate synthase 1)
- ZSCAN12 (zinc finger and SCAN domain containing 12)
- GATA3 (GATA binding protein 3)
- BAHCC1 (BAH domain and coiled-coil containing 1)
- STX4 (syntaxin 4)
- SNX13 (sorting nexin 13)
- TFDP1 (transcription factor Dp-1)
- FUBP1 (far upstream element binding protein 1)
- CHCHD7 (coiled-coil-helix-coiled-coil-helix domain containing 7)
- CDK5RAP3 (CDK5 regulatory subunit associated protein 3)
- JMJD6 (jumonji domain containing 6, arginine demethylase and lysine hydroxylase)
- COG2 (component of oligomeric golgi complex 2)
- GRWD1 (glutamate rich WD repeat containing 1)
- RACK1 (receptor for activated C kinase 1)
- CEP57 (centrosomal protein 57)
- ATP6V1D (ATPase H+ transporting V1 subunit D)
- CCL5 (C-C motif chemokine ligand 5)
- SH3BP5 (SH3 domain binding protein 5)
- BCR (BCR activator of RhoGEF and GTPase)
- CLCNKB (chloride voltage-gated channel Kb)
- JADE2 (jade family PHD finger 2)
- EIF1AX (eukaryotic translation initiation factor 1A X-linked)
- ATP2B1 (ATPase plasma membrane Ca2+ transporting 1)
- MTFR1 (mitochondrial fission regulator 1)
- DNAJC9 (DnaJ heat shock protein family (Hsp40) member C9)
- HNRNPL (heterogeneous nuclear ribonucleoprotein L)
- FTSJ1 (FtsJ RNA 2'-O-methyltransferase 1)
- ADAM12 (ADAM metallopeptidase domain 12)
- ZNF783 (zinc finger protein 783)
- ZNF79 (zinc finger protein 79)
- ARNT2 (aryl hydrocarbon receptor nuclear translocator 2)
- GTPBP4 (GTP binding protein 4)
- CCDC15 (coiled-coil domain containing 15)
- GINS1 (GINS complex subunit 1)
- ALDH3B1 (aldehyde dehydrogenase 3 family member B1)
- FLT1 (fms related receptor tyrosine kinase 1)
- AASDHPPT (aminoadipate-semialdehyde dehydrogenase-phosphopantetheinyl transferase)
- BLK (BLK proto-oncogene, Src family tyrosine kinase)
- MACF1 (microtubule actin crosslinking factor 1)
- DOK2 (docking protein 2)
- JPT2 (Jupiter microtubule associated homolog 2)
- ALDH3A2 (aldehyde dehydrogenase 3 family member A2)
- PPP2R5D (protein phosphatase 2 regulatory subunit B'delta)
- ZNHIT2 (zinc finger HIT-type containing 2)
- TSPAN4 (tetraspanin 4)
- ZNHIT3 (zinc finger HIT-type containing 3)
- WNT6 (Wnt family member 6)
- DENR (density regulated re-initiation and release factor)
- CRB1 (crumbs cell polarity complex component 1)
- IKBKE (inhibitor of nuclear factor kappa B kinase subunit epsilon)
- KDSR (3-ketodihydrosphingosine reductase)
- EPRS1 (glutamyl-prolyl-tRNA synthetase 1)
- CGREF1 (cell growth regulator with EF-hand domain 1)
- CLN3 (CLN3 lysosomal/endosomal transmembrane protein, battenin)
- DIAPH1 (diaphanous related formin 1)
- PPP2R3C (protein phosphatase 2 regulatory subunit B''gamma)
- RAB21 (RAB21, member RAS oncogene family)
- DAXX (death domain associated protein)
- GAPDH (glyceraldehyde-3-phosphate dehydrogenase)
- ERAP2 (endoplasmic reticulum aminopeptidase 2)
- FPR1 (formyl peptide receptor 1)
- DAAM2 (dishevelled associated activator of morphogenesis 2)
- DHRS2 (dehydrogenase/reductase 2)
- CADM4 (cell adhesion molecule 4)
- PRR15L (proline rich 15 like)
